# LJP006 MDAMB231 24H-dasatinib-10

Organism: Homo sapiens
Source: Enrichr library LINCS L1000 Chem Pert
Set type: genes differentially expressed after treatment with a drug or compound
Resource: https://clue.io/

Up-regulated or higher (103):
- PDGFRL (platelet derived growth factor receptor like)
- SCD (stearoyl-CoA desaturase)
- SULT1A2 (sulfotransferase family 1A member 2)
- ICAM1 (intercellular adhesion molecule 1)
- SEC62 (SEC62 preprotein translocation factor)
- NEU1 (neuraminidase 1)
- CFB (complement factor B)
- FGG (fibrinogen gamma chain)
- LGALS3BP (galectin 3 binding protein)
- C1S (complement C1s)
- PIR (pirin)
- MAF (MAF bZIP transcription factor)
- AKR1C2 (aldo-keto reductase family 1 member C2)
- DHCR24 (24-dehydrocholesterol reductase)
- GOLGA8B (golgin A8 family member B)
- DDIT4 (DNA damage inducible transcript 4)
- HMGCR (3-hydroxy-3-methylglutaryl-CoA reductase)
- FDFT1 (farnesyl-diphosphate farnesyltransferase 1)
- CD55 (CD55 molecule (Cromer blood group))
- LGR4 (leucine rich repeat containing G protein-coupled receptor 4)
- CLDN10 (claudin 10)
- GOLGA8A (golgin A8 family member A)
- KDELR3 (KDEL endoplasmic reticulum protein retention receptor 3)
- TSC22D3 (TSC22 domain family member 3)
- PIK3IP1 (phosphoinositide-3-kinase interacting protein 1)
- ALOX5 (arachidonate 5-lipoxygenase)
- PHGDH (phosphoglycerate dehydrogenase)
- QPRT (quinolinate phosphoribosyltransferase)
- SLC67A1 (solute carrier family 67 member 1)
- SULT1A1 (sulfotransferase family 1A member 1)
- IQGAP2 (IQ motif containing GTPase activating protein 2)
- MSMO1 (methylsterol monooxygenase 1)
- DLK1 (delta like non-canonical Notch ligand 1)
- HLA-DRA (major histocompatibility complex, class II, DR alpha)
- MINDY1 (MINDY lysine 48 deubiquitinase 1)
- IDI1 (isopentenyl-diphosphate delta isomerase 1)
- DHCR7 (7-dehydrocholesterol reductase)
- ADD3 (adducin 3)
- MXI1 (MAX interactor 1, dimerization protein)
- BST2 (bone marrow stromal cell antigen 2)
- RAP1GAP (RAP1 GTPase activating protein)
- VNN1 (vanin 1)
- GPC4 (glypican 4)
- CTSA (cathepsin A)
- SLC7A11 (solute carrier family 7 member 11)
- FTH1 (ferritin heavy chain 1)
- FCGBP (Fc gamma binding protein)
- AKR1C1 (aldo-keto reductase family 1 member C1)
- BNIP3L (BCL2 interacting protein 3 like)
- A2M (alpha-2-macroglobulin)
- AKR1C3 (aldo-keto reductase family 1 member C3)
- FADS1 (fatty acid desaturase 1)
- SULT1C2 (sulfotransferase family 1C member 2)
- SC5D (sterol-C5-desaturase)
- LDLR (low density lipoprotein receptor)
- KDM3A (lysine demethylase 3A)
- PROS1 (protein S)
- OS9 (OS9 endoplasmic reticulum lectin)
- HLA-DPA1 (major histocompatibility complex, class II, DP alpha 1)
- SQLE (squalene epoxidase)
- FDPS (farnesyl diphosphate synthase)
- TPP1 (tripeptidyl peptidase 1)
- PELI2 (pellino E3 ubiquitin protein ligase family member 2)
- TNS3 (tensin 3)
- SERF2 (small EDRK-rich factor 2)
- DEPTOR (DEP domain containing MTOR interacting protein)
- HMGCS1 (3-hydroxy-3-methylglutaryl-CoA synthase 1)
- GBP2 (guanylate binding protein 2)
- VWA5A (von Willebrand factor A domain containing 5A)
- AKR1B10 (aldo-keto reductase family 1 member B10)
- NUPR1 (nuclear protein 1, transcriptional regulator)
- ENTPD1 (ectonucleoside triphosphate diphosphohydrolase 1)
- G6PD (glucose-6-phosphate dehydrogenase)
- SPINT1 (serine peptidase inhibitor, Kunitz type 1)
- ABHD4 (abhydrolase domain containing 4, N-acyl phospholipase B)
- CBLB (Cbl proto-oncogene B)
- IFITM1 (interferon induced transmembrane protein 1)
- PNRC1 (proline rich nuclear receptor coactivator 1)
- SQSTM1 (sequestosome 1)
- P4HA2 (prolyl 4-hydroxylase subunit alpha 2)
- KLHL24 (kelch like family member 24)
- MXRA5 (matrix remodeling associated 5)
- ASS1 (argininosuccinate synthase 1)
- ORAI3 (ORAI calcium release-activated calcium modulator 3)
- INSIG1 (insulin induced gene 1)
- SULF1 (sulfatase 1)
- LXN (latexin)
- C1QB (complement C1q B chain)
- PLPP3 (phospholipid phosphatase 3)
- SOX4 (SRY-box transcription factor 4)
- TNS1 (tensin 1)
- ROBO1 (roundabout guidance receptor 1)
- ABCC3 (ATP binding cassette subfamily C member 3)
- HLA-DMA (major histocompatibility complex, class II, DM alpha)
- IFI27 (interferon alpha inducible protein 27)
- TM7SF2 (transmembrane 7 superfamily member 2)
- GPM6B (glycoprotein M6B)
- CYP51A1 (cytochrome P450 family 51 subfamily A member 1)
- ALDOC (aldolase, fructose-bisphosphate C)
- THY1 (Thy-1 cell surface antigen)
- KCNK1 (potassium two pore domain channel subfamily K member 1)
- MAP1LC3B (microtubule associated protein 1 light chain 3 beta)
- PRDX2 (peroxiredoxin 2)

Down-regulated or lower (94):
- ADRB2 (adrenoceptor beta 2)
- ALDH1A3 (aldehyde dehydrogenase 1 family member A3)
- APOBEC3B (apolipoprotein B mRNA editing enzyme catalytic subunit 3B)
- ASF1B (anti-silencing function 1B histone chaperone)
- AURKB (aurora kinase B)
- AXL (AXL receptor tyrosine kinase)
- BIRC5 (baculoviral IAP repeat containing 5)
- BZW2 (basic leucine zipper and W2 domains 2)
- CCN1 (cellular communication network factor 1)
- CCN2 (cellular communication network factor 2)
- CCNA2 (cyclin A2)
- CCND1 (cyclin D1)
- CCNF (cyclin F)
- CDC25A (cell division cycle 25A)
- CDC42 (cell division cycle 42)
- CDC6 (cell division cycle 6)
- CDCA3 (cell division cycle associated 3)
- CDCA8 (cell division cycle associated 8)
- CDK1 (cyclin dependent kinase 1)
- CDKN3 (cyclin dependent kinase inhibitor 3)
- CENPU (centromere protein U)
- CEP55 (centrosomal protein 55)
- COTL1 (coactosin like F-actin binding protein 1)
- DKK1 (dickkopf Wnt signaling pathway inhibitor 1)
- DLGAP5 (DLG associated protein 5)
- DONSON (DNA replication fork stabilization factor DONSON)
- DRAP1 (DR1 associated protein 1)
- DTL (denticleless E3 ubiquitin protein ligase adapter)
- EIF5A (eukaryotic translation initiation factor 5A)
- EREG (epiregulin)
- EZH2 (enhancer of zeste 2 polycomb repressive complex 2 subunit)
- FABP5 (fatty acid binding protein 5)
- FANCI (FA complementation group I)
- FBL (fibrillarin rRNA 2'-O-methyltransferase)
- FEN1 (flap structure-specific endonuclease 1)
- FJX1 (four-jointed box kinase 1)
- FOSL1 (FOS like 1, AP-1 transcription factor subunit)
- GGH (gamma-glutamyl hydrolase)
- GINS1 (GINS complex subunit 1)
- GINS2 (GINS complex subunit 2)
- HMGA1 (high mobility group AT-hook 1)
- HOXB7 (homeobox B7)
- IGFBP7 (insulin like growth factor binding protein 7)
- ITGA6 (integrin subunit alpha 6)
- KIF20A (kinesin family member 20A)
- LDHB (lactate dehydrogenase B)
- MCL1 (MCL1 apoptosis regulator, BCL2 family member)
- MCM10 (minichromosome maintenance 10 replication initiation factor)
- MCM2 (minichromosome maintenance complex component 2)
- MCM3 (minichromosome maintenance complex component 3)
- MCM4 (minichromosome maintenance complex component 4)
- MCM5 (minichromosome maintenance complex component 5)
- MCM6 (minichromosome maintenance complex component 6)
- MCM7 (minichromosome maintenance complex component 7)
- MELK (maternal embryonic leucine zipper kinase)
- MKI67 (marker of proliferation Ki-67)
- MYBL1 (MYB proto-oncogene like 1)
- NCAPG (non-SMC condensin I complex subunit G)
- NCAPG2 (non-SMC condensin II complex subunit G2)
- PAICS (phosphoribosylaminoimidazole carboxylase and phosphoribosylaminoimidazolesuccinocarboxamide synthase)
- PBK (PDZ binding kinase)
- PCLAF (PCNA clamp associated factor)
- PCNA (proliferating cell nuclear antigen)
- PLK1 (polo like kinase 1)
- PMP22 (peripheral myelin protein 22)
- POLE2 (DNA polymerase epsilon 2, accessory subunit)
- PRC1 (protein regulator of cytokinesis 1)
- PRIM1 (DNA primase subunit 1)
- RACGAP1 (Rac GTPase activating protein 1)
- RANBP1 (RAN binding protein 1)
- RFC2 (replication factor C subunit 2)
- RRAS2 (RAS related 2)
- RRM2 (ribonucleotide reductase regulatory subunit M2)
- SACS (sacsin molecular chaperone)
- SERPINE1 (serpin family E member 1)
- SHCBP1 (SHC binding and spindle associated 1)
- SLC43A3 (solute carrier family 43 member 3)
- SMAGP (small cell adhesion glycoprotein)
- SOX9 (SRY-box transcription factor 9)
- SPDL1 (spindle apparatus coiled-coil protein 1)
- SPHK1 (sphingosine kinase 1)
- SPRY2 (sprouty RTK signaling antagonist 2)
- STMN1 (stathmin 1)
- SUV39H1 (SUV39H1 histone lysine methyltransferase)
- TACC3 (transforming acidic coiled-coil containing protein 3)
- TDP1 (tyrosyl-DNA phosphodiesterase 1)
- TMPO (thymopoietin)
- TOP2A (DNA topoisomerase II alpha)
- TPX2 (TPX2 microtubule nucleation factor)
- TRIP13 (thyroid hormone receptor interactor 13)
- UBE2C (ubiquitin conjugating enzyme E2 C)
- VOPP1 (VOPP1 WW domain binding protein)
- YWHAE (tyrosine 3-monooxygenase/tryptophan 5-monooxygenase activation protein epsilon)
- ZWINT (ZW10 interacting kinetochore protein)
